Set: CRCGN015_HEPG2_48H:L11
Species: Homo sapiens
Database: Harmonizome dataset Carcinogenome Chemical Perturbation Carcinogenicity Signatures
Description: resorcinol 32.43 um perturbation at 48 h in HEPG2 (Carcinogenome)
Set type: small molecule perturbation
Association: gene-small molecule perturbation associations by differential expression of gene following small molecule perturbation
Measurement: gene expression by L1000 assay

Increased expression (19):
- ANO10 (anoctamin 10)
- RAB27A (RAB27A, member RAS oncogene family)
- CEBPD (CCAAT enhancer binding protein delta)
- BAD (BCL2 associated agonist of cell death)
- CD8A (CD8 subunit alpha)
- CORO2A (coronin 2A)
- NR3C2 (nuclear receptor subfamily 3 group C member 2)
- KCNJ2 (potassium inwardly rectifying channel subfamily J member 2)
- HNRNPCL1 (heterogeneous nuclear ribonucleoprotein C like 1)
- GABRA4 (gamma-aminobutyric acid type A receptor subunit alpha4)
- CBR3 (carbonyl reductase 3)
- LRRC31 (leucine rich repeat containing 31)
- GTPBP8 (GTP binding protein 8)
- CCNA1 (cyclin A1)
- NXPE4 (neurexophilin and PC-esterase domain family member 4)
- SYNE2 (spectrin repeat containing nuclear envelope protein 2)
- GUCY1B1 (guanylate cyclase 1 soluble subunit beta 1)
- SLC35A5 (solute carrier family 35 member A5)
- PRKCQ (protein kinase C theta)

Decreased expression (5):
ALDH1A1 IER3 RHCG FBXO21 EP400
